BRD-K90027355_spironolactone_MCF7_24.0_h_10.0_um
Homo sapiens, Harmonizome dataset LINCS L1000 CMAP Signatures of Differentially Expressed Genes for Small Molecules

Set type: small molecule perturbation
Association: gene-small molecule associations by differential expression of gene following small molecule perturbation
Measurement: gene expression by L1000 assay

Increased expression (19):
1060P11.3 ARL4C CAV1 CAV2 CEP57 EPB41L3 KRT13 KRT15 LPAR6 LYZ MTSS1 NEB NPTX2 PDE4B PSCA RCAN2 RCBTB2 SPON2 WFDC1

Decreased expression (9):
ALCAM, F12, GNAS, HOXC6, LRIG1, PRR7, SFTPA2, SFTPB, VAT1
